Abhd5-Ko Aav9 Hdac4-Nt Aav9-Nt GSE135662 2
Mus musculus, Enrichr library RNAseq Automatic GEO Signatures Mouse

Study: GSE135662
Set type: genes differentially expressed between conditions of a GEO RNA-seq study

Up-regulated or higher (250):
Creld2, Esd, Nupr1, Ms4a7, Neurl3, Itgam, Stab1, Dpysl3, Pi16, Ctsk, Thbs4, Adcy7, Tgfbi, Hexb, Sbno2, Ltbp2, Cyth4, Il4ra, Csrp2, Tcirg1, Iqgap1, Emilin1, Gusb, Ccn2, Tmem176b,
Tagln2, Tmem176a, Gm6206, Lox, Laptm5, Thbs1, Ctsz, Serinc2, Qsox1, Adgre1, Plcg2, Ncf1, Itgax, Kpna2rt, Pdia6, Pla1a, Emp1, Bmp1, Mmp12, Fcgr3, Trem2, Nppa, Irf5, Nes, Gpnmb,
Fbln2, Chac1, Star, Ldlr, Arpc1b, C1s1, Col12a1, Msn, Mmp2, Cd63, Ncam1, Rpl15, Tnc, C1qb, Gas7, Gask1b, Enpp1, Fstl1, Coro1a, Fn1, Scpep1, Ptprf, Lhfpl2, Csf2rb, Cd68,
Map1a, Pcolce2, Eif4a1, Lgmn, Ace, Fhl1, Comp, Cd72, Map1b, Ildr2, Kctd11, Slc7a5, Srxn1, Unc93b1, Lcp1, Mmp14, Serpinb1a, C1qc, Cilp, Col6a1, Uck2, Cd300lb, Aebp1, Sfrp1, Akr1b8,
Phlda1, Rab31, Col14a1, Lyz2, Pdpn, Sparc, Mfap4, Tgfb2, Sec61a1, Rnf19b, Pik3cd, Pik3ap1, Nrros, C3ar1, Cd44, Maoa, Sprr1a, Tgm2, Tmem45a, Mrc2, C1qtnf6, Etv5, Fzd1, Cd53, Txnrd1,
Fbn1, Nmrk2, Cxcl16, Acta1, Efhd2, Ms4a6d, Cttn, Loxl1, Loxl2, Col1a2, Actn1, Thbs3, Csf3r, Crtap, Shroom3, Adamts2, Myh7, Ifi30, Prg4, Sqstm1, Itgb2, Ctsb, Trim16, Col5a1, Rpl15-ps3,
Igfbp7, Sash3, Cd14, Fstl3, P3h3, Cfb, Clic1, Serpina3n, Sirpa, P4hb, B4galt5, Tspo, Mllt11, Aldh1a2, Gm13889, Col6a2, Dbn1, Col1a1, Mfap5, Anxa7, Vim, Rtn4, Mthfd2, Frzb, Col15a1,
Fcrl2, Nckap1l, Ctss, Pmp22, C1qa, Rab3il1, Chpf2, Bgn, Il1rn, Tuba1a, Col6a3, Nlrc3, Csf1r, Otulin, Col3a1, App, Arhgap45, Tnip1, Kdelr3, Mpeg1, Cndp2, Fermt3, Basp1, Hvcn1, Junb,
Cyb5r3, Col16a1, Siglec1, Socs3, Clec12a, Pamr1, Adam8, Lrrc59, Fcgr2b, Csf2rb2, Mafb, Ccdc80, Crlf1, Wfdc17, Serpine1, Csf1, Ppib, Ptprn, Map6, Rhoc, Uchl1, Anxa2, Ccl9, Sulf1, Ptgis,
Timp1, Svep1, H2-DMb1, Serpinb6a, Ahnak2, Hmox1, Litaf, Myo1f, S1pr2, Col5a2, Col8a1, Ptpn6, Cd9, Edem1, Slc39a13, Fcgr1, Cd302, Fam114a1, Fndc1, Gdf15, Trim47, Gsta1, Serpinf1, Sfrp2, Anpep

Down-regulated or lower (250):
A530016L24Rik, A930018M24Rik, Abcc9, Abhd5, Ablim1, Ablim2, Acaa2, Acacb, Acad11, Acadl, Acadm, Acadvl, Acat1, Acot1, Acot2, Acsl1, Acsl6, Acsm5, Acss1, Adcy6, Adgrf5, Adgrl4, Adhfe1, Adra1a, Agtr1a,
Akap1, Aldh4a1, Aldh5a1, Aldh6a1, Amd1, Amy1, Apoo, Aqp7, Arhgap20, Armc2, As3mt, Asb14, Asb15, Atp2a2, Atp5me, Atp5mk, Bbs2, Bckdhb, Btnl9, Ca14, Ca4, Cabcoco1, Cd300lg, Ces1d, Cfap20dc,
Ckmt2, Clcn1, Clec18a, Cmtm8, Cmya5, Coq10a, Coq7, Cox6a2, Cox7a1, Cox7c, Cox8b, Cpn2, Cpox, Crhr2, D2hgdh, Decr1, Dgat2, Dglucy, Dnajc28, Gpt, Dpf3, Dusp18, Ech1, Eci1, Efnb3,
Egln1, Entpd5, Epha4, Esr1, Etfb, Etfdh, Fbp2, Fitm2, Fkbp4, Fry, Fsd2, Fyco1, Gal3st3, Galm, Gcdh, Ggnbp1, Gm14308, Gm28438, Gm28661, Gm3373, Gm8113, Gmnn, Gramd1b, Gramd4, Grm1,
Gstk1, Gstm7, Hadh, Hadha, Hadhb, Hibadh, Hopx, Hrc, Hsdl2, Hspa12a, Idh2, Idh3b, Il15, Impa2, Inmt, Isoc2a, Ivd, Kcnd2, Kcnip2, Kcnj3, Kcnv2, Kdr, Khdrbs3, Kiz, Klhdc1,
Klhl23, Klre1, Ky, Ldhb, Ldhd, Lgals4, Lgi1, Lingo3, Lpl, Lrrc14b, Lrrc15, Lrtm1, Magix, Maob, Mccc2, Mlxipl, Mme, Mmp15, Mpc2, Mrgprh, Mrpl3, Mrpl42, mt-Co1, mt-Co3, mt-Nd1,
mt-Nd2, mt-Nd4, mt-Nd6, Myh6, Myh7b, Myl2, Mylk4, Myot, Myzap, Ndufa1, Ndufa3, Ndufa5, Ndufs6, Nipsnap2, Nnt, Ntmt2, Nudt4, Obscn, Osbp2, P2ry1, Pank1, Paqr9, Pcnt, Pdp2, Penk,
Perm1, Pfkfb1, Phkg1, Phyh, Pla2g5, Plxnb1, Rbp7, Ppargc1a, Ppl, Ppm1l, Ppp1r3b, Pptc7, Prepl, Prr29, Ptpn3, Ptpru, Pxmp2, Pygo1, Qrsl1, Rab12, Rbfox1, Rdm1, Ric8b, Rilpl1, Rmnd1,
Rpl15-ps6, Rpl3l, Rplp0, Rps6ka2, Ryr2, Sbk1, Scd4, Scn4a, Scn4b, Sdha, Slc22a3, Slc25a20, Slc25a4, Slc25a42, Slc26a10, Slc27a1, Slc2a4, Slc36a2, Slc38a3, Slc40a1, Slc4a3, Smtn, Snrk, Sod2, Sord,
Stard7, Suclg2, Syt7, Tacc2, Tbc1d4, Tcaim, Tmem150c, Tmem82, Tmem94, Tmod4, Tnni3, Tppp, Trim7, Trmt5, Trpm4, Ttll1, Ubr2, Vldlr, Vwa3a, Vwa8, Whrn, Wnk2, Ybx2, Yipf7, Zfp985
